# MYLK_knockdown_48_GSE14525

Organism: Homo sapiens
Source: Enrichr library Kinase Perturbations from GEO
Set type: genes differentially expressed after knockdown, knockout, mutation or overexpression of the named gene
Resource: http://www.ncbi.nlm.nih.gov/geo/

Up-regulated or higher (300):
AAK1, ABCA12, ACOT1, ACSF2, ACSM5, ADAM11, ADAMTS12, ADAMTS5, ADAT3, ADGRV1, ADPRHL1, ADRA1B, ADRA2A, AIF1L, AKNAD1, ALPK2, ALX1, AMTN, ANKRD34A, ANKRD35, ANKRD9, ANXA13, ARHGAP36, ARHGEF33, ARHGEF4,
ARL10, ASB11, ASCL1, ASIC1, ASPM, BCL2L15, BPIFA3, BTBD18, C10orf120, C11orf65, C11orf91, C19orf47, C1orf56, C1QTNF9B, C3orf38, C3orf52, CA13, CAMK2A, CAPN13, CARMIL3, CASP9, CAVIN4, CBX3, CBY2, CCDC14,
CCDC183, CCL1, CCL20, CCL28, CCNE1, CD80, CENPN, CENPO, CEP152, CERKL, CES5A, CHAF1B, CLCN2, CLEC16A, CLIP2, CLMP, CNGA4, COL10A1, CPNE7, CSMD1, CTNNA1, CTSG, CWH43, CXXC4, DDX43,
DEGS2, DENND6B, DKKL1, DLD, DLG4, DLX5, DMRTB1, DMWD, DNAAF5, DOK7, DPF1, EBF3, ECH1, EGFLAM, EGLN3, ELK1, ELOVL3, ENTHD1, ETNK2, FABP7, FAM209B, FAM8A1, FANCI, FANCM, FBP2,
FBXO44, FCHO1, FCHSD1, FCN1, FGF16, FITM1, FNDC7, FOXL2, FSD1, FUT2, FUT9, FZD10, GABRR1, GAL3ST2, GALNT16, GALNT3, GARIN4, GINS1, GJA3, GJD4, GLDC, GLOD5, GNPNAT1, GOLGA7B, GPR158,
GPR3, GPR37L1, GREM1, GRIN3B, GRM8, GSN, H1-10, HLA-DRB5, HMGB4, HOXB9, HRH2, HRH3, HSPA1L, IFT57, IL17RC, IL2RA, IL36RN, IL4, IMPG1, INS, INSR, KCNA6, KCNK3, KCNU1, KIF22,
KIRREL3, KLHL35, KLHL36, KLK10, KRT27, LANCL3, LHB, LHPP, LHX8, LMOD3, LOC102723903, LRFN3, LRRC38, LRRIQ4, LYPD6, MAG, MAGEB1, MARCHF10, MCOLN2, MDFI, MLPH, MMADHC, MMRN1, MOCS2, MORN4,
MPZ, MSANTD1, MYADML2, MYH7B, NAALADL1, NAP1L2, NAT10, NCAPD2, NCKAP1, NGFR, NHLH2, NKX2-3, NPB, NR5A2, NRSN1, NRXN1, NUP210L, NUTM1, NYAP1, OPCML, OR51B2, OXSM, P2RX2, PALB2, PDC,
PDE7B, PFAS, PGM5, PHEX, PITX2, PLA2G10, PLA2G2D, PLK1, PNPT1, PODXL2, POLL, POLR3E, PPP1CB, PRKN, PRPH, PRR23A, PRRT3, QTGAL, RANBP3L, RBBP7, RECK, RHO, RIBC2, ROS1, RPF2,
RPL37, SACK1G, SAG, SCAMP5, SCPEP1, SCRT1, SDR42E1, SFRP5, SHISAL2B, SIM2, SIRT6, SLAMF8, SLC13A3, SLC17A7, SLC22A1, SLC22A7, SLC24A2, SLC25A34, SLC2A5, SLC39A2, SLC44A1, SLC5A10, SLC7A8, SLC9A3, SNORC,
SNX31, SPIRE2, SPMIP5, SRC, STAC, SULT1C2, SYT3, SYT9, TACR2, TAF7L, TAFA5, TENM3, TENM4, TESMIN, TEX38, THBS4, TM4SF20, TMCO5A, TMEM109, TMEM158, TMEM52, TMPRSS13, TMUB1, TNFRSF10A, TNFRSF11A,
TPBG, TPK1, TRUB1, TSN, TSPAN3, TTBK1, TTC9B, TTLL11, TTYH1, UBQLN2, UNC5A, VIT, VPS9D1, WDPCP, WFIKKN1, WNK2, WNK4, WNT7B, ZBTB24, ZDHHC11, ZNF202, ZNF428, ZNF443, ZNF618, ZSWIM2

Down-regulated or lower (300):
RNF208 NECAB2 PACRG ITGA4 PSAP KDM7A GFI1B FRAS1 BAG5 CRYBB1 GALR3 YWHAE CAMP USF1 BMP8A PAQR6 ALG5 PRSS16 CORO1C CC2D1B CAVIN2 PLA2G2C CDS2 PRDX3 AGER
IFITM3 MGST3 TUBB4B TP73 UBQLN1 NFIB MRC2 RAP1B ADAM17 RAB23 JSRP1 COL4A6 CCDC12 PSMC1 YKT6 ZDHHC5 RPS23 PRKAR2A ACBD6 SNX11 CFL1 PCDHB12 CFAP300 USP32 RPP25
GARIN5A ROBO4 DERL1 APLP1 ZFPL1 TPT1 SNX19 OTUD3 ETV2 HIBADH PSMB5 GNL1 CRK FBXO28 AKIRIN2 SENP5 PDE4A ARID3A CERS4 RNF19B EPN2 SPIN1 NFE2L3 FDFT1 ATL3
ENO2 KCNK4 FSTL3 UPK1A HSPE1 GOT2 SNX4 HP RDH12 PHLDA2 PAK6 P2RX4 PLOD1 NCOA2 COX10 E2F4 BTG1 RBM8A BEND7 INPP5J SMYD4 LSS SEC22A NBAS TMEM43
EDNRB COBL TBL3 MCFD2 NHSL1 TCF3 FYTTD1 EFNA5 PALM RPL38 MMP2 FOXM1 PPP4C BSG SLC35A5 CD93 PHF1 NUP50 ILDR2 NCKAP5L TMEM11 GALE DIAPH3 GRAP2 NMT1
ZNF239 RAF1 BECN1 ARF1 ATPAF2 RDX PWP1 OSM PIP5K1C AKAP10 SCN1B BTK DNAJA1 P4HB CCL13 ALOX15 EFCAB6 MATCAP2 PYCR1 TPM3 FAU KCNIP4 PRKAG2 RNF38 KCNK12
KLHL28 RPS28 STXBP2 MEIS3 TNFRSF9 ARL16 COPG1 ZRSR2 PRELID3B CLEC1B COPB1 CXCL2 RAPSN RABEP1 GAD1 CYP2F1 NF2 TTBK2 WWP2 BTAF1 FEZ1 GLB1L FBXW11 CDCA5 DAZAP2
CDCA3 MGRN1 ZNF580 EOGT TSPAN7 SLC6A13 LITAF DRAXIN CACUL1 MKX FBXO16 CNFN RRP9 ATP1A3 CCT7 CACTIN SGO2 CHST2 SSR1 VTI1A WDR1 ATP6V0C TTLL9 FAM222B LRCH4
DLG1 RAC1 CLPB GAPVD1 TMEM54 MTMR3 TBCC GLS TDRD7 ADCY1 ZNF205 CPEB2 GIPC3 DPP8 GALNT12 LURAP1 SCNN1B NRTN AKT1 ACTG1 AMFR MRPL19 L3MBTL2 CHD1L PITPNA
DNASE1L2 CHST3 SMARCD3 CDK17 MBOAT7 NECAP2 LACTBL1 PRRC2A RTL3 PGPEP1L ITGA2B ABHD10 SLC25A28 PRRC2B SMAD5 RPS8 GFM1 SLC22A15 YIPF4 UTP18 CYP4B1 PLP2 ATG4D SEC22B LMAN1
KANK1 MDM4 HHAT INTU MAPK9 SLITRK2 RUFY3 ZNF385A SRCIN1 ZFAND6 EDEM2 DCLRE1C HSD17B11 MATN4 STK25 CAV1 CD96 TOPBP1 KIF2C MTDH RPS29 CACFD1 METRN UBE2Q1 HYDIN
IKBKB CDH4 GABRR2 EIF5A GATA1 KRT81 RENBP CPNE3 KMT2E ATP5F1D PDIA4 ATG3 TBKBP1 TMEM213 LAMP1 FBXO17 TRPM6 FUBP1 CBL AP1G1 MYO5B SMAP2 ADAMTS8 TRPC4AP GID4

Study: GSE14525
